CPC017 HT29 6H-eo 1428-10.0
Homo sapiens, Enrichr library LINCS L1000 Chem Pert

Set type: genes differentially expressed after treatment with a drug or compound
Resource: https://clue.io/

Up-regulated or higher (7):
- CHCHD7 (coiled-coil-helix-coiled-coil-helix domain containing 7)
- ATP9A (ATPase phospholipid transporting 9A)
- CD7 (CD7 molecule)
- CASP10 (caspase 10)
- CLTB (clathrin light chain B)
- ASB4 (ankyrin repeat and SOCS box containing 4)
- BLK (BLK proto-oncogene, Src family tyrosine kinase)

Down-regulated or lower (13):
- SOS2 (SOS Ras/Rho guanine nucleotide exchange factor 2)
- GFAP (glial fibrillary acidic protein)
- COPS7B (COP9 signalosome subunit 7B)
- COPS8 (COP9 signalosome subunit 8)
- APRT (adenine phosphoribosyltransferase)
- CAPN10 (calpain 10)
- HMBS (hydroxymethylbilane synthase)
- NPRL3 (NPR3 like, GATOR1 complex subunit)
- ERBB3 (erb-b2 receptor tyrosine kinase 3)
- ICOS (inducible T cell costimulator)
- ATP2B2 (ATPase plasma membrane Ca2+ transporting 2)
- KCNA6 (potassium voltage-gated channel subfamily A member 6)
- NTRK2 (neurotrophic receptor tyrosine kinase 2)
